Gene list: STOCK1N-28457-6869
Species: Homo sapiens
Database: Harmonizome dataset CMAP Signatures of Differentially Expressed Genes for Small Molecules
Set type: small molecule perturbation
Association: gene-small molecule associations by differential expression of gene following small molecule perturbation
Measurement: gene expression by microarray

Increased expression (99):
A2M, ACADS, ADGRE5, AFAP1, APBB3, ATP2A3, ATP9B, AURKA, BAZ1B, C22orf46P, CAMKMT, CCL19, CEP290, CFD, CHAC1, CHRNA6, CLTC, COL21A1, CORO7, CPD, CRY2, CRYBB2P1, CSF1R, CXCR4, CXXC4,
DENND5B, DGKQ, DOHH, EHD2, F3, FLJ22184, GALNT12, GLB1L, HBS1L, HPN, HSPA1L, IFT74, INKA2, IQSEC2, ITGB1, JUN, KCNAB1, LYPD1, MAPK11, MINDY3, MMP17, MMP25, MUC3A, MYL4, NEK11,
NFATC3, NPIPB15, NR4A2, PARD3, PDE4A, PDK2, PDLIM5, PHLPP1, PIGQ, PLTP, POMT2, PPP5C, PTGS1, RABGAP1, RHBG, RIGI, RNASEL, RPAP1, RPS6KA2, SERPINA1, SH2D3A, SIPA1, SLC22A4, SMC1A, SPACA9,
SPRY2, SPTBN1, SRI, STAG3L4, STK11, TBC1D2, TM6SF1, TMEM63A, TNFAIP2, TNFRSF21, TP53I11, TRAFD1, TSC2, TTC39A, USP5, VPS33A, VPS9D1, WAS, ZDHHC14, ZFP36L2, ZKSCAN5, ZNF137P, ZNF205, ZNF93

Decreased expression (98):
- ABCA7 (ATP binding cassette subfamily A member 7)
- ADAM15 (ADAM metallopeptidase domain 15)
- AMT (aminomethyltransferase)
- APLP1 (amyloid beta precursor like protein 1)
- ARHGAP4 (Rho GTPase activating protein 4)
- ARHGDIG (Rho GDP dissociation inhibitor gamma)
- ARSB (arylsulfatase B)
- ATG16L1 (autophagy related 16 like 1)
- C19orf73 (chromosome 19 open reading frame 73)
- C5AR2 (complement C5a receptor 2)
- C8orf44 (chromosome 8 putative open reading frame 44)
- CDH10 (cadherin 10)
- CDON (cell adhesion associated, oncogene regulated)
- CES3 (carboxylesterase 3)
- CHML (CHM like Rab escort protein)
- CHRNB2 (cholinergic receptor nicotinic beta 2 subunit)
- CLDN17 (claudin 17)
- CLGN (calmegin)
- CNGB3 (cyclic nucleotide gated channel subunit beta 3)
- CNR2 (cannabinoid receptor 2)
- COPZ2 (coat protein complex I subunit zeta 2)
- COQ8B (coenzyme Q8B)
- CTRL (chymotrypsin like)
- DAPP1 (dual adaptor of phosphotyrosine and 3-phosphoinositides 1)
- DLL3 (delta like canonical Notch ligand 3)
- DNAJC28 (DnaJ heat shock protein family (Hsp40) member C28)
- DNMBP (dynamin binding protein)
- DRC8 (dynein regulatory complex subunit 8)
- DUSP13B (dual specificity phosphatase 13B)
- DUSP9 (dual specificity phosphatase 9)
- EHMT1 (euchromatic histone lysine methyltransferase 1)
- EML4 (EMAP like 4)
- ERCC4 (ERCC excision repair 4, endonuclease catalytic subunit)
- ETV6 (ETS variant transcription factor 6)
- EXOC5 (exocyst complex component 5)
- FHIT (fragile histidine triad diadenosine triphosphatase)
- FLT4 (fms related receptor tyrosine kinase 4)
- GAMT (guanidinoacetate N-methyltransferase)
- GCNT1 (glucosaminyl (N-acetyl) transferase 1)
- GREB1L (GREB1 like retinoic acid receptor coactivator)
- GTF3C4 (general transcription factor IIIC subunit 4)
- H2AC13 (H2A clustered histone 13)
- H2AC14 (H2A clustered histone 14)
- H4C4 (H4 clustered histone 4)
- HABP2 (hyaluronan binding protein 2)
- HDAC11 (histone deacetylase 11)
- HIVEP3 (HIVEP zinc finger 3)
- HLA-DMB (major histocompatibility complex, class II, DM beta)
- HP1BP3 (heterochromatin protein 1 binding protein 3)
- ITGA10 (integrin subunit alpha 10)
- KDM8 (lysine demethylase 8 (putative))
- KMT5A (lysine methyltransferase 5A)
- KRT38 (keratin 38)
- LIG4 (DNA ligase 4)
- LRRC17 (leucine rich repeat containing 17)
- MBNL3 (muscleblind like splicing regulator 3)
- MMP3 (matrix metallopeptidase 3)
- MMRN2 (multimerin 2)
- MRM1 (mitochondrial rRNA methyltransferase 1)
- MTA2 (metastasis associated 1 family member 2)
- MTNAP1 (mitochondrial nucleoid associated protein 1)
- MUC6 (mucin 6, oligomeric mucus/gel-forming (gene/pseudogene))
- NIPAL2 (NIPA like domain containing 2)
- OPLAH (5-oxoprolinase, ATP-hydrolysing)
- PCDHGB5 (protocadherin gamma subfamily B, 5)
- PGLYRP4 (peptidoglycan recognition protein 4)
- PIM2 (Pim-2 proto-oncogene, serine/threonine kinase)
- PRF1 (perforin 1)
- R3HCC1L (R3H domain and coiled-coil containing 1 like)
- RAB30 (RAB30, member RAS oncogene family)
- RAB33A (RAB33A, member RAS oncogene family)
- RAB3IL1 (RAB3A interacting protein like 1)
- RAB8B (RAB8B, member RAS oncogene family)
- RASSF2 (Ras association domain family member 2)
- REM1 (RRAD and GEM like GTPase 1)
- S100A9 (S100 calcium binding protein A9)
- SCG2 (secretogranin II)
- SDS (serine dehydratase)
- SGPP1 (sphingosine-1-phosphate phosphatase 1)
- SLC12A8 (solute carrier family 12 member 8)
- SP140L (SP140 like nuclear body protein)
- SPAG7 (sperm associated antigen 7)
- ST18 (ST18 C2H2C-type zinc finger transcription factor)
- STK16 (serine/threonine kinase 16)
- TAF13 (TATA-box binding protein associated factor 13)
- TCP10L3 (t-complex 10 like 3 (pseudogene))
- TET3 (tet methylcytosine dioxygenase 3)
- TEX14 (testis expressed 14, intercellular bridge forming factor)
- THNSL2 (threonine synthase like 2)
- THSD4 (thrombospondin type 1 domain containing 4)
- TMEM230 (transmembrane protein 230)
- TMEM53 (transmembrane protein 53)
- TNFRSF13B (TNF receptor superfamily member 13B)
- TRIM25 (tripartite motif containing 25)
- TRIM36 (tripartite motif containing 36)
- VASH2 (vasohibin 2)
- ZNF204P (zinc finger protein 204, pseudogene)
- ZNF510 (zinc finger protein 510)
